CPC003 HA1E 24H-sb 200646 hydrochloride-10.0
Homo sapiens, Enrichr library LINCS L1000 Chem Pert

Set type: genes differentially expressed after treatment with a drug or compound
Resource: https://clue.io/

Up-regulated or higher (71):
- WDR7 (WD repeat domain 7)
- TBC1D1 (TBC1 domain family member 1)
- ZNHIT3 (zinc finger HIT-type containing 3)
- HBB (hemoglobin subunit beta)
- ZYX (zyxin)
- ZSCAN16 (zinc finger and SCAN domain containing 16)
- ARHGAP26 (Rho GTPase activating protein 26)
- PLPBP (pyridoxal phosphate binding protein)
- LSM14A (LSM14A mRNA processing body assembly factor)
- PDE4DIP (phosphodiesterase 4D interacting protein)
- ITPR1 (inositol 1,4,5-trisphosphate receptor type 1)
- MYCBP2 (MYC binding protein 2)
- ARHGEF12 (Rho guanine nucleotide exchange factor 12)
- EIF5A (eukaryotic translation initiation factor 5A)
- CTTN (cortactin)
- NRIP3 (nuclear receptor interacting protein 3)
- BCAR3 (BCAR3 adaptor protein, NSP family member)
- IL16 (interleukin 16)
- H2BC8 (H2B clustered histone 8)
- ZNF79 (zinc finger protein 79)
- FOXM1 (forkhead box M1)
- ZP2 (zona pellucida glycoprotein 2)
- PPIA (peptidylprolyl isomerase A)
- CXCL2 (C-X-C motif chemokine ligand 2)
- HSPA13 (heat shock protein family A (Hsp70) member 13)
- ADK (adenosine kinase)
- ZNF787 (zinc finger protein 787)
- HUNK (hormonally up-regulated Neu-associated kinase)
- ATP1B1 (ATPase Na+/K+ transporting subunit beta 1)
- IGFBP1 (insulin like growth factor binding protein 1)
- CUL9 (cullin 9)
- ZZEF1 (zinc finger ZZ-type and EF-hand domain containing 1)
- PPFIBP2 (PPFIB scaffold protein 2)
- PCNA (proliferating cell nuclear antigen)
- IGHMBP2 (immunoglobulin mu DNA binding protein 2)
- NR4A2 (nuclear receptor subfamily 4 group A member 2)
- INHBE (inhibin subunit beta E)
- SHTN1 (shootin 1)
- TCF12 (transcription factor 12)
- ATP2B3 (ATPase plasma membrane Ca2+ transporting 3)
- ARSD (arylsulfatase D)
- GAPDH (glyceraldehyde-3-phosphate dehydrogenase)
- PPP2R5D (protein phosphatase 2 regulatory subunit B'delta)
- SMC3 (structural maintenance of chromosomes 3)
- ZNF10 (zinc finger protein 10)
- TJAP1 (tight junction associated protein 1)
- ZNHIT6 (zinc finger HIT-type containing 6)
- IER3IP1 (immediate early response 3 interacting protein 1)
- RELB (RELB proto-oncogene, NF-kB subunit)
- KDM4A (lysine demethylase 4A)
- HFE (homeostatic iron regulator)
- ZNF783 (zinc finger protein 783)
- ZNRF4 (zinc and ring finger 4)
- AK4 (adenylate kinase 4)
- NPM1 (nucleophosmin 1)
- RB1 (RB transcriptional corepressor 1)
- PLEKHH3 (pleckstrin homology, MyTH4 and FERM domain containing H3)
- BRD3OS (BRD3 opposite strand)
- TAFAZZIN (tafazzin, phospholipid-lysophospholipid transacylase)
- PRPF18 (pre-mRNA processing factor 18)
- MARS1 (methionyl-tRNA synthetase 1)
- HUS1 (HUS1 checkpoint clamp component)
- PATJ (PATJ crumbs cell polarity complex component)
- PPP1R12B (protein phosphatase 1 regulatory subunit 12B)
- TCFL5 (transcription factor like 5)
- DLEC1 (DLEC1 cilia and flagella associated protein)
- BTF3P11 (basic transcription factor 3 pseudogene 11)
- ZNHIT2 (zinc finger HIT-type containing 2)
- TBX10 (T-box transcription factor 10)
- YIPF1 (Yip1 domain family member 1)
- IGFBP2 (insulin like growth factor binding protein 2)

Down-regulated or lower (31):
ABHD5, APC, ARF1, ARHGAP25, ARL4C, BABAM2, BAHD1, BCAT1, BLK, BLNK, BLOC1S1, C6orf62, CACTIN, CAPNS1, CARD10, CDC45, CGREF1, CSTF1, CYP17A1, CYP2A7, DENR, DNAH3, DNAJC4, EIF4EBP1, FGA,
GTF2E2, MAN2B1, PCNX4, PGRMC1, PPP2R3C, UFM1
